Gene list: CPC014 MCF7 6H-ei-328-10.0
Species: Homo sapiens
Database: Enrichr library LINCS L1000 Chem Pert
Set type: genes differentially expressed after treatment with a drug or compound
Resource: https://clue.io/

Up-regulated or higher (27):
- HSPH1 (heat shock protein family H (Hsp110) member 1)
- EPS8 (EGFR pathway substrate 8, signaling adaptor)
- USP14 (ubiquitin specific peptidase 14)
- AGER (advanced glycosylation end-product specific receptor)
- CEP57 (centrosomal protein 57)
- EP300 (EP300 lysine acetyltransferase)
- ADRA1A (adrenoceptor alpha 1A)
- ESR1 (estrogen receptor 1)
- PLXNA1 (plexin A1)
- MELK (maternal embryonic leucine zipper kinase)
- CLDN7 (claudin 7)
- ALDOB (aldolase, fructose-bisphosphate B)
- SH3BP5 (SH3 domain binding protein 5)
- C6orf62 (chromosome 6 open reading frame 62)
- DTL (denticleless E3 ubiquitin protein ligase adapter)
- MSX1 (msh homeobox 1)
- CRY2 (cryptochrome circadian regulator 2)
- CLN3 (CLN3 lysosomal/endosomal transmembrane protein, battenin)
- SLC3A2 (solute carrier family 3 member 2)
- CRTC3 (CREB regulated transcription coactivator 3)
- PTK2B (protein tyrosine kinase 2 beta)
- ANKRD12 (ankyrin repeat domain 12)
- AP3S2 (adaptor related protein complex 3 subunit sigma 2)
- ENDOU (endonuclease, poly(U) specific)
- CD81 (CD81 molecule)
- CASKIN2 (CASK interacting protein 2)
- APOE (apolipoprotein E)

Down-regulated or lower (9):
ASB1, CDC14A, DAXX, DCPS, DNAJC6, HGF, LSR, MYL9, ZNHIT6
